# LJP006 PC3 24H-MK-2206-10

Organism: Homo sapiens
Source: Enrichr library LINCS L1000 Chem Pert
Set type: genes differentially expressed after treatment with a drug or compound
Resource: https://clue.io/

Up-regulated or higher (113):
- RHCG (Rh family C glycoprotein)
- TFF1 (trefoil factor 1)
- LGALS8 (galectin 8)
- INSIG1 (insulin induced gene 1)
- TPP1 (tripeptidyl peptidase 1)
- CD55 (CD55 molecule (Cromer blood group))
- TFPI (tissue factor pathway inhibitor)
- NEU1 (neuraminidase 1)
- PLAAT3 (phospholipase A and acyltransferase 3)
- IDH1 (isocitrate dehydrogenase (NADP(+)) 1)
- ITGBL1 (integrin subunit beta like 1)
- LPCAT1 (lysophosphatidylcholine acyltransferase 1)
- SMPDL3A (sphingomyelin phosphodiesterase acid like 3A)
- PERP (p53 apoptosis effector related to PMP22)
- CDKN1C (cyclin dependent kinase inhibitor 1C)
- KRT19 (keratin 19)
- RND3 (Rho family GTPase 3)
- ME1 (malic enzyme 1)
- SQLE (squalene epoxidase)
- WLS (Wnt ligand secretion mediator)
- MSMO1 (methylsterol monooxygenase 1)
- LAT2 (linker for activation of T cells family member 2)
- ERBB3 (erb-b2 receptor tyrosine kinase 3)
- ORAI3 (ORAI calcium release-activated calcium modulator 3)
- CITED2 (Cbp/p300 interacting transactivator with ED-rich tail 2)
- SCD (stearoyl-CoA desaturase)
- CYP51A1 (cytochrome P450 family 51 subfamily A member 1)
- CFD (complement factor D)
- ASNS (asparagine synthetase (glutamine-hydrolyzing))
- SYNGR2 (synaptogyrin 2)
- FABP4 (fatty acid binding protein 4)
- INPP4B (inositol polyphosphate-4-phosphatase type II B)
- ABCC3 (ATP binding cassette subfamily C member 3)
- AGR2 (anterior gradient 2, protein disulphide isomerase family member)
- TIMP1 (TIMP metallopeptidase inhibitor 1)
- CCDC92 (coiled-coil domain containing 92)
- CDIPT (CDP-diacylglycerol--inositol 3-phosphatidyltransferase)
- SERPINB1 (serpin family B member 1)
- BLVRB (biliverdin reductase B)
- CCNG2 (cyclin G2)
- DKK1 (dickkopf Wnt signaling pathway inhibitor 1)
- SPON2 (spondin 2)
- ITGB5 (integrin subunit beta 5)
- PPL (periplakin)
- DUSP4 (dual specificity phosphatase 4)
- GABRE (gamma-aminobutyric acid type A receptor subunit epsilon)
- ABHD4 (abhydrolase domain containing 4, N-acyl phospholipase B)
- S100P (S100 calcium binding protein P)
- IDS (iduronate 2-sulfatase)
- KRT18 (keratin 18)
- HMGCS1 (3-hydroxy-3-methylglutaryl-CoA synthase 1)
- CEMIP (cell migration inducing hyaluronidase 1)
- ALDH5A1 (aldehyde dehydrogenase 5 family member A1)
- SELENOP (selenoprotein P)
- BMP4 (bone morphogenetic protein 4)
- FDFT1 (farnesyl-diphosphate farnesyltransferase 1)
- TACSTD2 (tumor associated calcium signal transducer 2)
- TRIM2 (tripartite motif containing 2)
- STC2 (stanniocalcin 2)
- SQSTM1 (sequestosome 1)
- TM7SF2 (transmembrane 7 superfamily member 2)
- GDF15 (growth differentiation factor 15)
- CDKN2A (cyclin dependent kinase inhibitor 2A)
- CLIC5 (CLIC family member 5)
- IGFBP2 (insulin like growth factor binding protein 2)
- MCOLN1 (mucolipin TRP cation channel 1)
- SC5D (sterol-C5-desaturase)
- DHCR24 (24-dehydrocholesterol reductase)
- H2AC6 (H2A clustered histone 6)
- SUPT4H1 (SPT4 homolog, DSIF elongation factor subunit)
- PRSS23 (serine protease 23)
- IGF2BP3 (insulin like growth factor 2 mRNA binding protein 3)
- ISCU (iron-sulfur cluster assembly enzyme)
- SLC6A14 (solute carrier family 6 member 14)
- GPNMB (glycoprotein nmb)
- TARBP1 (tRNA guanosine 2 -O-methyltransferase TARBP1)
- MGLL (monoglyceride lipase)
- FEZ2 (fasciculation and elongation protein zeta 2)
- DHCR7 (7-dehydrocholesterol reductase)
- IFITM1 (interferon induced transmembrane protein 1)
- LDLR (low density lipoprotein receptor)
- GPRC5A (G protein-coupled receptor class C group 5 member A)
- NFATC3 (nuclear factor of activated T cells 3)
- GSN (gelsolin)
- MLPH (melanophilin)
- FXYD3 (FXYD domain containing ion transport regulator 3)
- KRT8 (keratin 8)
- APOD (apolipoprotein D)
- SORL1 (sortilin related receptor 1)
- IFI27 (interferon alpha inducible protein 27)
- HOXC6 (homeobox C6)
- IRS2 (insulin receptor substrate 2)
- AMIGO2 (adhesion molecule with Ig like domain 2)
- PILRB (paired immunoglobin like type 2 receptor beta)
- ASS1 (argininosuccinate synthase 1)
- MVP (major vault protein)
- CD81 (CD81 molecule)
- CEACAM6 (CEA cell adhesion molecule 6)
- CEACAM5 (CEA cell adhesion molecule 5)
- TUBA1A (tubulin alpha 1a)
- BLNK (B cell linker)
- IDI1 (isopentenyl-diphosphate delta isomerase 1)
- CST1 (cystatin SN)
- NEAT1 (nuclear paraspeckle assembly transcript 1)
- H2BC5 (H2B clustered histone 5)
- HBP1 (HMG-box transcription factor 1)
- ATP6V1D (ATPase H+ transporting V1 subunit D)
- SLC38A2 (solute carrier family 38 member 2)
- CTSA (cathepsin A)
- DNAJC12 (DnaJ heat shock protein family (Hsp40) member C12)
- FOXO4 (forkhead box O4)
- THBS2 (thrombospondin 2)
- TNFRSF21 (TNF receptor superfamily member 21)

Down-regulated or lower (39):
- TYMS (thymidylate synthetase)
- ID1 (inhibitor of DNA binding 1)
- PLOD2 (procollagen-lysine,2-oxoglutarate 5-dioxygenase 2)
- PTPRC (protein tyrosine phosphatase receptor type C)
- PBK (PDZ binding kinase)
- KLF10 (KLF transcription factor 10)
- MLLT11 (MLLT11 transcription factor 7 cofactor)
- EIF5A (eukaryotic translation initiation factor 5A)
- NRCAM (neuronal cell adhesion molecule)
- IDH2 (isocitrate dehydrogenase (NADP(+)) 2)
- HSPA14 (heat shock protein family A (Hsp70) member 14)
- ID3 (inhibitor of DNA binding 3)
- MMP12 (matrix metallopeptidase 12)
- MCM10 (minichromosome maintenance 10 replication initiation factor)
- WFDC2 (WAP four-disulfide core domain 2)
- COL6A2 (collagen type VI alpha 2 chain)
- MMP3 (matrix metallopeptidase 3)
- CD24 (CD24 molecule)
- CCP110 (centriolar coiled-coil protein 110)
- CADM1 (cell adhesion molecule 1)
- AGPAT5 (1-acylglycerol-3-phosphate O-acyltransferase 5)
- IGFBP3 (insulin like growth factor binding protein 3)
- DTL (denticleless E3 ubiquitin protein ligase adapter)
- RELN (reelin)
- TMEM47 (transmembrane protein 47)
- SCG5 (secretogranin V)
- P4HA2 (prolyl 4-hydroxylase subunit alpha 2)
- JCHAIN (joining chain of multimeric IgA and IgM)
- CD320 (CD320 molecule)
- MYBL2 (MYB proto-oncogene like 2)
- LDHB (lactate dehydrogenase B)
- SNAI2 (snail family transcriptional repressor 2)
- PRC1 (protein regulator of cytokinesis 1)
- ADGRL2 (adhesion G protein-coupled receptor L2)
- FANCI (FA complementation group I)
- KRT14 (keratin 14)
- ID4 (inhibitor of DNA binding 4)
- CTSS (cathepsin S)
- LYZ (lysozyme)
